# AA-80-IA90_0.1uM

Organism: Homo sapiens
Source: Harmonizome dataset NIBR DRUG-seq U2OS MoA Box Gene Expression Profiles
Set type: drug perturbation
Association: gene-drug perturbation associations by differential expression of gene following drug perturbation
Measurement: gene expression by RNA-seq

Dose=0.1uM, Ethyl 4-amino-2-(methylthio)pyrimidine-5-carboxylate, CDK Inhibitors targeting CCND2, CCND3 (Novartis, 222666)

Increased expression (1):
- RPL31 (ribosomal protein L31)

Link: https://pubchem.ncbi.nlm.nih.gov/compound/222666
